Set: Tranilast-300 mg/kg in CMC-Rat-Liver-3d
Species: Rattus norvegicus
Database: Enrichr library DrugMatrix
Set type: genes differentially expressed in rat or human cells and tissues after a compound
Resource: https://ntp.niehs.nih.gov/drugmatrix/

Up-regulated or higher (301):
A2m, Abcb11, Abcc2, Abhd17c, Acadl, Acads, Acta2, Adi1, Adipor2, Adora3, Agt, Ahcy, Ak4, Akr1d1, Akr7a3, Ap1ar, Ap2m1, Apoa1, Apoa5, Apoc1, Apoe, Arl8b, Aspg, Tat, Atf3,
Atp1b1, Atp5f1c, Atp5f1d, Atp5mc2, Atp6v1c1, Azgp1, Baiap2, Banf1, Bri3, Bsg, Btg2, C1qbp, C9h2orf69, Ca3, Calm2, Cavin3, Ccs, Cd14, Cdc42ep4, Cdkn1a, Cdo1, Cdv3l1, Cebpa, Cela1, Cfap20,
Chka, Cisd1, Cldn3, Clpx, Cnpy3, Col18a1, Col4a1, Copg1, Cox19, Cox5a, Cpt1a, Creg1, Crot, Csad, Csde1, Cstb, Ctsl, Cxcl1, Cyp2e1, Cyp3a18, Ddc, Decr1, Degs1, Dgat2, Dsp,
Dynll2, Ece1, Echs1, Ehhadh, Ei24, Eif2s1, Eif2s2, Eif3a, Eif3g, Eif4ebp1, Eif5, Emc3, Enc1, Enpp2, Epb41l5, Ephx1, Etf1, Ethe1, F5, Fabp7, Fads1, Fads2, Fermt2, Fmo3, Fmo5,
Ftcd, G3bp2, Gamt, Gar1, Gc, Gck, Gdf15, Gjb1, Gldc, Glul, Gsta2, Gstm1, Gstt3, Haao, Hadh, Herpud1, Hhex, Hmga2, Hmgcr, Hmgn1, Hmox1, Hoga1, Hprt1, Hrg, Hsd17b2,
Hspa8, Hspb8, Ifrd1, Il6r, Insig2, Ip6k2, Ivns1abp, Khk, Klf15, Klf6, Klf9, Kti12, Larp4b, Ldha, Litaf, LOC302085, Lurap1l, Lyplal1, Lyve1, Macir, Macrod1, Mafb, Mapk6, Mat1a, Mfsd2a,
Mgat3, Mif, Minpp1, Mmp2, Mpc1, Mpp1, Mrfap1, Mrpl43, Mrps5, Myh9, Ndel1, Ndufa3, Ndufb11, Ndufb8, Ndufs7, Ninj1, Nit1, Nop9, Npm1, Nr1i2, Nudt21, Nudt4, Nupr1, Orm1, Otc,
P4hb, Pabir1, Palm2akap2, Papolb, Parp16, Pawr, Pbld1, Pcbp1, Pck1, Pcsk6, Pdk2, Pdk4, Pdlim1, Pecr, Per1, Perp, Pgam1, Pgap6, Pgcka1, Pgrmc1, Phb2, Pigr, Pkdcc, Pkp2, Plbd2,
Plec, Plg, Pmpca, Pnpla2, Pnrc1, Polg2, Popdc2, Ppcs, Ppm1a, Ppp1r3c, Ppp2r1b, Psmb7, Psmd3, Psme1, Pttg1ip, Puf60, Pxmp4, Rab17, Rad23b, Rapgef5, Rarb, Rdh16, Retreg1, RGD1309362, RGD1561181,
RGD1563521, RGD1565157, RGD1565889, Rnase4, Rnf8, Rpl10, Rpl10a, Rpl39, Rpl6, Rps10, Rrbp1, Sar1b, Scn4a, Scp2, Sdhb, Sds, Sec11a, Sec22b, Secisbp2l, Selenop, Sephs2, Serpina3n, Serpind1, Shb, Shmt2,
Slc19a2, Slc22a18, Slc25a25, Slc27a2, Slc2a2, Slc37a4, Slc38a2, Slc66a2, Snx5, Srm, Srsf11, Srxn1, Ssr2, Stard10, Stat3, Stmp1, Tacr1, Timm13, Tm4sf4, Tmbim6, Tmed9, Tmem205, Tnfrsf12a, Tob2, Tpm4,
Tpst2, Tpt1, Trak2, Tram1, Trap1, Trim28, Tsc22d1, Tsku, Ubald1, Ube2b, Ube2g2, Ube2z, Ugdh, UGT1A6, Use1, Uso1, Usp3, Vdac2, Vmp1, Vps51, Wbp2, Ywhah, Zfand6, Zfp189, Zfp354a,
Zfp36

Down-regulated or lower (299):
Cyp2a2, Esd, Tmed7, Kdelr2, Hspa5, Cxcl12, Selenof, Dpys, Adh1c, Havcr1, Acox2, Pacc1, Slc22a7, Ugt2b15, Smad5, Ttc13, Atp5f1a, Sod1, Dcxr, Alcam, Pkig, Slc46a1, Agl, Pdia4, Tgoln2,
Maf, Cyp3a23-3a1, Rbp1, C2, LOC685548, Ccl22, Fetub, Eef1b2, Nudt7, Kynu, Enpp3, Cmtr1, Cbs, Mdh2, Nfe2l2, Pdia3, Cdc50a, Acaa2, Amacr, Ccdc126, Srd5a1, Ccdc47, Gbe1, Cmbl, Helz2,
Pnp, Mogs, Sult2a1, Ankrd13c, Mrps35, Zfx, F10, Serpina3m, SULT1C1, R3hdm2, Hsd17b6, Serpina3c, Rpl32, Papss2, Txnip, Plpp3, Eci3, Rida, Tcp1, Cdh1, Hao2, Ip6k1, Pon1, Etfb, Psmd2,
Src, Acsl4, Clec4f, Lamtor2, Notch2, Pgk1, C9, Msrb1, Tubb4b, Syvn1, Mst1, Cox7b, Kank1, Vegfa, Avpr1a, Clns1a, LOC120102456, Smim14, Creld2, Snrnp27, Retsat, HSD3B, Fth1, Amfr, Ephx2,
Apoa2, Sdc2, Slco2b1, Ppp4r3a, Manf, Erlin1, Lman1, Dlc1, Carhsp1, G6pc1, Stt3b, Pdia5, Rps19, Hp, Ranbp1, Gnmt, Glod5, Copz1, Stac3, Tmem50a, Chmp5, Emc10, Sts, Icam1, Foxa2,
Sult1a1, Clp1, Psmd6, Serping1, Cyp3a9, Prph, Acaa1b, Cd74, Map2k5, Acly, Reep6, Rpl29, Spp2, C13h1orf115, Ammecr1l, Vtn, Araf, Ybx3, Oas1k, Psma5, Pyroxd2, Churc1, Aadac, Id3, Uqcrh,
Cth, G0s2, Ndufb5, Grhpr, Tmem256, Ssna1, Prdx4, Spcs3, Lamp1, LOC120101643, Hacl1, Enpep, Epcam, Ces1c, Tpcn1, Abcc6, Alb, Upb1, Acadm, Comt, Swi5, Xpo7, Ergic1, Gsta3, Cyp2c11,
Cfi, Itih3, Serp1, Cyp2c22, Inmt, Hspe1, Rps17, Pon2, Lipc, Dnaaf9, Aadat, Nedd8, Pts, Snrnp25, St3gal6, LOC679725, Apoo, Cyp2c6, Urod, Lrp1, Hsd17b10, Arap1, Rarres2, Atp5mc1, Atp5mf,
Dab2ip, Sub1, Prelid1, Akr1c14, Mavs, Dnajc3, Bkgd, Cdipt, Os9, Stat2, Osgin1, Cmc1, Nlgn2, Lypla1, Ibsp, Chpt1, Mdh1, Gsap, Cyp1a2, Rps20, Adtrp, Gabarap, Mgst1, Marchf6, Ran,
Prodh1, Rpl35a, Kdelr1, Acy1, Serpina10, Mrpl28, Lamp2, Cyp4f6, Cyb5a, Rmi1, Tardbp, Ccl6, Atp5po, Itih4, Nomo1, Cyp2f4, Baat, Nnt, Mpnd, Rhot1, Chordc1, Sdf4, Alas2, Prkd3, Tmem176a,
Gnpnat1, Nsdhl, Oaf, Atp5mc3, Lcat, Ndufb10, Aldh3a2, Rbis, Fabp1, Ldhal1, Mxd4, Shfl, Akap4, Tmem150a, Krcc1, Gucy1b2, Sert1, Pemt, Depp1, Diaph1, Nrep, Timm10, Uox, Cavin2, Adhfe1,
Slc25a30, Rb1, Agpat2, Alad, Rnaset2, Isca2, Sult1e1, Rpl23, Rack1, Bckdhb, Maob, Tbca, Nedd4l, Ppa1, Ndufv2, Faap24, C4bpb, Trak1, Dusp7, Rps6, Zfp36l1, Cxxc5, Rnf19a, C3
